Organism: Rattus norvegicus
Source: Enrichr library DrugMatrix
Set type: genes differentially expressed in rat or human cells and tissues after a compound
Resource: https://ntp.niehs.nih.gov/drugmatrix/

Up-regulated or higher (307):
Acaa2 Acp5 Acsl4 Acta2 Acyp1 Adgre5 Adipor2 Ahcy Aif1 Akr1a1 Akr1b1 Alox5ap Anapc5 Apoe Arap1 Atp5f1a Atp5f1c Atp5mc2 Atp5mc3 Atp5pb Atp6v1c1 Btf3 Bud23 C17h6orf62-ps1 C1qa
C1qb C1qbp C1qc C2 Canx Cavin3 Cblb Ccdc47 Ccdc92 Ccl2 Ccl5 Ccl6 Cct2 Cd302 Cd47 Cd53 Cd63 Cd74 Cdc42 Cdo1 Cebpd Cisd1 Clic2 Cnn2 Cnpy3
Coa5 Col4a1 Copa Cops9 Coro1b Cotl1 Cox7a2l Cpt1a Csde1 Cstb Ctla2a Ctss Cul3 Cxcl12 Cycs Ddx1 Ddx21 Ddx27 Degs1 Dennd4b Dgat2 Dlc1 Dnaja2 Dnase1l3 Dnpep
Dusp2 Eef1b2 Eef1g Eif2s1 Eif3g Emc10 Esd Etf1 F5 Fabp4 Fam98a Farsb Fbl Fbxw11 Fcf1 Fcgr3a Fcna Fermt3 Fkbp1a Flt3 Fmnl1 Fmo1 Fos Fth1 G0s2
Gadd45a Gadd45gip1 Gar1 Gars1 Gda Glmp Glul Golga7 Gpnmb Gpx3 Gspt1 Gstp1 Hck Hmgn1 Hmox1 Hnrnpf Hspa5 Hspa8 Hspe1 Ibsp Id3 Ifit3 Ik Il1b Irf7
Itgb2 Itm2c Jak3 Jun Kansl2 Kcnk6 Klf6 Pnp Lamp1 Lamtor1 Lamtor2 Laptm5 Lat Lcp1 Ldha Ldhal1 Lgals3 Lgals3bp Lilrb4 LOC100910973 LOC100912041 LOC120101643 Lrp1 Lsp1 Ly86
Lyar Lyve1 Marcks Mgmt Mgst1 Micos10 Mob1a Mrfap1 Mrpl10 Mrpl17 Mrps12 Mrto4 Mtarc2 Mtmr10 Nap1l1 Nap1l4 Ndufaf8 Ndufs7 Nedd4 Nedd8 Nipsnap3a Nkg7 Nme1 Nme2 Nnat
Npc2 Npm1 Npy Nsmaf Nsun2 Nudt21 Oas1k Ogfrl1 Parl Pcolce Pdia3 Pfdn5 Pgam1 Pgk1 Pglyrp1 Phb2 Pik3cd Plac8 Plbd1 Plbd2 Pnpla2 Pole4 Ppa1 Ppp1ca Ppp3ca
Prdx1 Prg2 Prps1 Psma1 Psma4 Psma5 Psma6 Psmb10 Psmb3 Psmb7 Psmb9 Psmc1 Psme1 Psmg1 Ptpn18 Pttg1ip Rad23b Raly Ran Rarres2 Rassf5 Rbis Rbm3 Rbpms2 Reps1
Rfx7 RGD1561181 RGD1563521 Rheb Rhog Rpl10a Rpl12 Rpl23 Rpl29 Rpl32 Rpl35a Rpl39 Rpl6 Rps10 Rps19 Rps20 Rps5 Rraga Rrp7a RT1-Da Rtcb Samm50 Sdf2l1 Sdf4 Sdhb
Selenof Selenop Septin1 Septin2 Serp1 Serping1 Sf3b2 Sft2d1 Sh3bgrl3 Shisa5 Slc40a1 Slpi Smap2 Snx5 Sod1 Sod2 Sparc Spc24 Srd5a3 Srgn Srm Srsf11 Stat3 Stk10 Sumo3
Sypl1 Tacc3 Taldo1 Tcf7 Tcp1 Timm13 Tmem147 Tmem176a Tpm4 Trap1 Trappc6a Trex1 Trim28 Trim5 Tspan3 Ttyh3 Tubb5 Txn1 Txnip Tyrobp Uqcrc2 Usp5 Vcam1 Vdac2 Vmp1
Vps29 Wipf1 Ybx1 Zfp324 Zfp36 Zfp36l1 Zfp36l2

Down-regulated or lower (293):
Tmed9 Rps8 Map4k2 Urod Rnf139 Ubqln4 Uqcrh Rb1 Cfl1 Ppp1cb Dus1l Cd36 Mta2 Dut Nedd4l Blk Tmem131l Kifc1 Xpo7 Slu7 Usp7 Ndufa3 Pcna Furin Atg101
Adora3 Fcnb Inhbe Gata1 Cdipt Arhgap45 Atp5mf Cyb5a Asns Top1 Ifrd2 Fech Arl4a Rps6 Vdac3 Chst12 Cnp Isca1 Dennd5a Mybl2 Auh Hk1 Mknk1 Nmnat3 Sub1
Ckap5 Cnppd1 Hmga2 RGD1564906 Pgp Fbxo7 Dot1l Racgap1 Usp32 Copb2 Nfe2 Lig4 Abcb10 Trak2 Fam174a Rps3a Cdc50a Tpcn1 Btg2 Ube2j2 Dohh Emb Vps51 Ctbp1 Smox
Gtpbp2 Sert1 Mki67 Casp2 Gsta2 Snrpel1 Ccni Flna Ndel1 Cdip1 Ncaph2 Espl1 Mob2 Alad Prpf38a Dnajc9 Rmi1 Fn3k Rec114 Abcb6 Slc4a1 Kat2b Tcf19 Eef1e1 Slc16a1
Phospho1 Prph Cdv3l1 Mmp9 Fbxw5 Cdc25b Abtb1 Sltm Hnrnpm Cdr2 Cdkn2c Maf1 Pecr Mkrn1 Incenp Wbp2 Fam117a Sertad2 Kif15 Wdr45 Tln1 Rrm1 Cdc45 Lmo4 Selenbp1
Zfx Mier1 Tpt1 Popdc2 Arhgap11a Atosb Ip6k1 Dhrs1 H2ax Mpst Pip5k1b Rnf19a Ypel4 Asb6 Fmnl3 B3GNT1 Hbs1l Gpcpd1 Slc3a2 Stk38 Jchain Cmpk2 Ube2r2 Arf5 Tprg1l
Calm2 Gypc Snx3 Tmem14c Fancd2 Hipk1 Septin5 Bpgm Pabir1 Hemgn Rfc3 Mmp14 Dpp4 Cib1 Dynll1 Ap1s2 Tfrc Lyl1 Hopx Syvn1 LOC366772 Sdcbp Anp32e Mpp1 Nptxr
Tuba1b Eri1 Cep85 Cdh1 S100a9 Irf9 Mthfd2 Ankrd13c Med25 Luc7l2 Smad5 Prc1 Tspan8 Plcl2 Lig1 Kcnn4 Rpia Rack1 Gripap1 Tcp11l2 Smarcc1 Stmn1 Gmfg Dalrd3 Dhrs11
Gusb Tnfsf13 Cxxc5 Dlgap5 Creg1 Gclc Stradb Ncapd2 Als2cl Phf2 Akt2 Hnrnpa1 Carhsp1 Cpeb4 Prf1 Nxt1 Alas2 Ptpa Fem1b Kmt5a Nlgn2 Ywhah Clk3 Ybx3 Pip4k2a
Slc7a7 Atg12 Igfbp5 Ccna2 Stmp1 Alox15 Bst1 Hmgb2 Rpl10 Ube2b Slc7a5 Arl5c Jtb Tacr1 Ucp2 Dnmt1 Kel Ppp1r9b Rnf10 Tmcc2 Tmpo Slc30a9 Hmbs Tmod1 Akap17a
Lsm14a Cdk1 Serf2 Nudt4 Csrp1 Nup210 Bcas2 Lcn2 Glod5 Rbm10 Cmpk1 H1f0 Bnip3l Gclm Prpf39 Fbxo9 Lyz2 Cd37 Rps17 Rbm8a Mylk2 Haus4 Ypel3 Cltc Ptpn6
Stx5 Rfc1 Khk Zfand6 Prdx2 Urah Rsad2 Bsdc1 Ap2m1 LOC120102456 Usp33 Pck2 Calm3 Ebf1 Memo1 Tubb4b Glcci1 Ca2

Set: Leflunomide-60 mg/kg in Corn Oil-Rat-Bone marrow-5d
